daunorubicin
Homo sapiens, DSigDB

Evidence: expression signature from Connectivity Map microarrays

Down in MCF7 cells (1289):
HSF2, MCM9, KAZN, SYNCRIP, MLLT10, CEBPB, MED4, THYN1, TBL1X, TFAP2A, UBR5, ZNF394, ZSCAN9, TFIP11, PPRC1, TUBGCP3, SOS1, PGS1, BLCAP, H4C5, METTL18, SNORD58C, ZNF468, ZNF239, IQSEC1,
U2SURP, GUSBP3, NRCAM, SLBP, USP1, SGMS1, E2F6, WDR82, MDC1, PEX3, H4C14, DUSP1, ARAP2, JMJD6, NOAZFP, UBE2J1, MPHOSPH9, MOGS, CUTC, ZFP36L1, RYBP, NEK3, ASF1A, AUNIP, PLAGL2,
MAFB, FBXO11, GOLGA8A, INTS5, BOLA1, LGR4, ZNF432, EXOSC4, TSKU, URGCP, POP7, RNF44, ZNF23, CHSY1, N4BP1, FBXL14, ZC3H13, ID1, GIGYF2, TGS1, RRP15, POLD3, BTG1, TNFRSF1A, BCAR3,
SPEN, HSPA1A, ZNF280D, BUB1, SETD2, RIF1, CCNF, RAD54B, SEMA4C, TACC2, PNISR, SLC38A2, PER2, TRIM52, NUAK2, RNFT1, WDR47, HAUS3, ZNF331, RNMT, SLC25A12, POM121, BRWD1, FOXC1, CSTF1,
SNORD45C, PLEKHA5, RPL37A, NRBF2, POLG2, PRRG1, TFPI, PDP1, ARIH1, MIR22HG, RNF113A, H4C8, FASTKD3, RAB3GAP2, KLHL20, C21orf91, PPP1R10, ORC2, PAK1IP1, SHOC2, MYNN, PUS3, TRAPPC10, PRUNE1, MAU2,
PRDM2, RPL23, LOC100630923, FRAT2, KMT2A, GFOD2, TGDS, FOXA1, ISG20L2, SKIL, TM2D3, ZNF764, OFD1, SLC25A44, ZNF148, SIAH1, DDX28, SF1, RNF24, ID3, PHIP, PRR15L, RABGEF1, AKAP9, UTP3,
KIF18A, EGLN1, AGGF1, PHF3, RSAD1, NPAT, AKIP1, LINC00921, ZNF266, SNW1, TBC1D30, OSBPL11, NACC2, NCOA3, MED13L, HEATR6, CYREN, SRSF11, ZBTB5, PANK3, CDC27, KIF2A, TYW2, RANBP2, ZHX2,
PRR3, CDR2, RGS16, SLC6A14, USP32P2, SOCS5, ANKLE2, GOLGA6L9, CHD1, MAD2L1BP, ZMYM2, DYRK2, KDM4B, SOX4, TMEM11, GTF2H2, PRPF39, PHLPP2, ZFC3H1, AKAP17A, RSRC2, BBS10, BCL3, UVRAG, ROCK2,
CAMSAP1, SOS2, SIAH2, EDRF1, SNHG20, PUM1, UTP14C, FUT1, COX20, RESF1, NFAT5, MAK16, CLDN4, ACVR1B, MGA, RBM4B, TMEM177, AMOTL2, CLK1, SNORA67, MIOS, ZNF195, TXNIP, PPP1R8, KAT6B,
ARGLU1, STRADA, ZFP36, DNAAF2, TOB1, NCBP3, GABPB1, DIDO1, NFE2L2, USP15, HOXA5, EIF5, ZBTB24, SCYL3, RALGAPB, ARID1A, CTDSP1, MORC3, SLC19A1, LRIG2, BICD1, THAP10, EXOSC2, ASTE1, NKRF,
TMF1, AHCTF1, TNFRSF10B, WIPF2, JAK2, BTAF1, KDM2A, ZFP36L2, ACKR3, MARCKS, UTP25, TOGARAM1, VPS13B, TIMM9, RABGGTB, KANK1, NSUN3, TSPYL5, RGPD4, DDX17, ZBED8, ZMYM5, HINFP, PEX2, ADNP,
CCNE1, RMI1, HERPUD1, HOXC6, USP6, KIF23, INSIG2, RRP8, CBLL1, UNC50, SGK1, SLC5A3, ZNF354A, CENPC, JMJD1C, KATNA1, ATP2A2, PIAS4, N4BP2L2, PIGC, MIR1257, CXCL12, ARID4A, LUC7L3, PPP1R12A,
TIPARP, EXO1, DCLRE1B, CDKN1B, UBE2K, MSL1, SEH1L, GADD45B, GREB1, MED17, ZNF84, ZNF189, FADD, PELO, NR3C1, PI4K2A, HSPBAP1, FOXO3, VANGL1, CHST15, SLC35E2B, KIF18B, BLM, AKAP8, BUB1B,
MISP, RPP40, FANCF, ZNF562, ZNF22, KANSL2, FUT4, NUDT4B, ZFX, MTSS1, OSER1, ZNF318, ZNF638, ZNF638-IT1, MTF2, BRF2, CCDC59, ZC3H11A, LOC100506639, CLUHP3, CSRNP2, TAF4, MCM3AP-AS1, TRIM16, SUPT7L, CDC42EP2,
C12orf43, CREBBP, MRFAP1L1, RNF146, H2AX, BPTF, STX18, TRIM13, TLK1, ZNF281, BANP, ATF2, NOP16, FEM1C, DNAJB9, PAPOLA, ASB7, RBM5, SCARNA16, CHEK1, ZNF165, SNORD58B, PUM2, DTWD1, TRPS1,
LARP4B, LOC100653061, H1-4, SEPHS1, TLK2, MBD5, NUP153, ZNF451, MPDZ, VDR, SNORD10, MSH2, PLK1, RGPD8, NEDD9, SMURF2, RIPK1, BACH1, HNRNPL, MNT, DIP2C, ITPRID2, JUNB, ZNF587B, TCF7L2,
CENPI, FRYL, BCL7A, GPR19, MDN1, E2F8, TBX2, POLR1C, RBM39, GTF3C4, MKRN2, PDS5B, REV1, DLEU1, SETX, GTF2IRD1, PTPN3, ZNF329, NRP1, NAA16, GADD45A, SHROOM2, RDX, FBXO42, WWC1,
SLC19A2, MROH7, PRP4K, ABRAXAS2, FICD, SETD5, ZNF654, CPSF7, SYNRG, ZMYND8, ANKRD49, VEZF1, NFIL3, ARID4B, ZCCHC10, MARCHF7, NOL8, PGCKA1, PAK2, ASXL1, HCFC2, DDIT4, FNBP4, TRA2A, PLEKHF2,
PPAN-P2RY11, SART3, ZFP64, PMS1, ESR1, GOLGA6L3P, CCNA2, HECA, ZNF34, CEBPD, NBN, UBC, IRF2, PNRC2, FOXD1, SLC16A7, STIL, ZNF322, ARID5B, KAT5, CREB1, ZKSCAN5, GTF2H2B, ZBTB40, NAT1,
TLE3, POT1, ARHGAP32, ADNP2, RPP14, SDHAF1, KDM5B, ZMYM4, NT5C1B-RDH14, E2F3, RPS6KA3, RNF139, CCNL1, SLF2, ZNF232, NUP50, OXLD1, HK2, ZFYVE26, GEMIN4, PER3, ZCCHC8, BCL10, PRDM4, NAA38,
RBM15, TUFT1, MED6, SLC35E1, NGDN, CREM, COIL, POLI, ARHGAP19, SPDEF, ZNF611, POM121C, C3orf52, BCL6, H1-2, SLC24A1, CAMSAP2, DLC1, GOLGA8B, PLGLB1, RNF4, ESS2, IFRD1, ZNF45, FNIP1,
ARMCX5, RNF220, RIC8B, SAMD4A, CDT1, LOC613037, JARID2, FAM222B, IFNGR1, DSE, CASP8AP2, RBM48, TBP, RIOX1, ZBTB3, WEE1, VAV3, YTHDF3, ZNF629, SMAD4, NELFA, GTF2B, GPATCH1, ZC3H7B, GPATCH2,
OBI1, ERCC6L, TOPBP1, PITPNB, SS18L1, SGSH, AVL9, NPIPB5, DNAJC16, RCC1, DNMBP, GOLGA4, MAT2A, PRDM10, TBC1D3P1-DHX40P1, ZBTB11, RPUSD2, H4C9, SMAD7, NBPF1, BRAP, IPPK, BRCA2, ZNF273, PPP3CA,
PFKFB3, BMPR1A, ZDHHC17, APPBP2, CBLB, KLF4, NAA40, NCOA2, TMCC1, ZNF184, DDX10, RNF111, GGCX, ZNF174, MPPED2, PIK3R1, TARS2, ZNF253, CENPF, SNAPC1, ZSCAN16, MRM3, H4C16, ZNF211, CDK13,
PCBP2, RPL17-C18orf32, MPHOSPH10, SPIN2B, VPS37C, SNX16, SRSF3, SPRED2, PIAS1, PLK2, HIVEP1, ZNF140, JUND, HEXIM1, MUL1, CEP170, SRSF5, OSR2, SOCS6, ZNF43, PPM1B, ZNF302, EFNA4, PSRC1, GOLGA6L10,
CDC7, ZCCHC2, MOCS3, CFDP1, RNF8, CDK7, KIN, GOLGA6L5P, SNORD58A, RIPK4, CGRRF1, ZBTB14, MED13, MAP3K9, NCALD, SETD6, ARMCX1, LDLR, EFNA1, FBXO34, DEPDC1, HNRNPD, ZNF587, HNRNPDL, PHF20,
NET1, TTK, FBXO38, NBPF10, UBE2G1, KMT5B, UBR2, FNDC3A, FZD5, MIEF1, SEC24B, MED18, MIR943, TRIM26, TERF2, DDX31, H4C11, GART, RASGRP1, CENPA, KIF16B, PDGFA, DR1, TNFAIP8, NME7,
MIS12, SESN1, GABPB1-IT1, PAXBP1, NDC80, TENT4A, REV3L, KHDC4, AFF1, EIF4A1, SCO2, GOLGA6L4, AREL1, TMEM115, NUP42, ARHGAP8, IST1, THUMPD1, VCPKMT, BAG5, IMP3, PTPMT1, MCL1, NBPF8, DKFZP586I1420,
ZNHIT6, TGIF1, ZSCAN32, ZNF26, PGRMC2, NCAPH, MGAT2, CSTF2T, TBC1D31, IRX5, ZC3H4, SETD4, PMAIP1, WAPL, MED23, TSC22D2, TBCC, MSANTD2, GPSM2, BORA, NUDT4, TIPIN, SNRNP35, GGA3, H4C12,
ZNF500, ANKRD12, RNF34, FOXJ3, LINS1, CNOT8, KLF10, ATXN7L3B, SCAF8, H4C4, ARHGAP5, TASOR2, DOP1A, SMURF1, RUNX1, TTLL5, BRPF1, MBIP, RBM7, SMAD3, SLC61A1, RNF38, NAV2, ZNF12, CHD9,
KNOP1, KIF14, ZNF672, ATXN7, FBXW11, ZBTB1, NR2F2, F2RL1, KIAA0485, KLHL26, SOCS2, ARL4A, TRAF3IP2, TRAF5, DTL, BAMBI, S100PBP, SPC25, ZNF14, GEMIN2, ASXL2, SETD1B, ANKHD1, ZNF274, CLDND1,
MAPK6, USPL1, GPR87, ZNF443, H4C13, VAMP1, ZBTB43, ZNF85, RND3, TRIM33, SLC2A10, NBPF15, GGNBP2, PLSCR1, IVNS1ABP, PSME4, RAPGEF2, SNORA48, TSSK2, IER5, SRSF10, CTC-338M12.4, IP6K2, TAF7, TSEN2,
ID2B, SLC30A1, TGFBR2, ZZZ3, VPS37B, IRS1, GATA6, SLC35E2A, XBP1, C10orf88, SLC29A2, EXPH5, PATZ1, SMG8, RPP38, AURKAP1, NXT1, STC2, CHD8, SAXO6, TTLL4, ZNF200, DDI2, ICE1, ZBTB35,
GOLGA8IP, GIN1, BRD8, KLHL9, SMAD1, NPIPB3, MYBL1, KAT6A, WAC, TTC4, CEP76, TTF1, MID1, DOLK, RGPD6, SLC35F6, TNKS, URB2, POP1, TRIM27, MTPAP, GOLPH3L, PDCD6, CCNG2, ZNF3,
ING3, FOSL2, RSRP1, HJURP, DLX2, RAP1GAP2, SRSF7, RAP2B, GTF2E1, INPP4B, SLK, RGPD5, ZNF292, RDH14, STARD7, BARD1, TMEM243, RNF138, PLGLB2, LIPT1, SON, SNRK, MARCHF3, FKBPL, NRF1,
PIK3R3, PDZRN3, POLRMT, TANK, TGIF2, ARHGAP12, MTERF1, MTUS1, PHF21A, EBAG9, TBCCD1, YEATS4, FPGT, CCN1, MED7, ASB13, ZNF202, C1orf216, ADGRL2, RSF1, CFLAR, POLQ, NUP98, UBXN8, NOC3L,
INTS13, VEGFA, NDUFAF4, BRINP3, FUT9, EFNB2, STARD13, HES1, KIAA0232, MAP3K4, RWDD2A, TEFM, ABL1, KLHL18, CNOT2, RPRD2, GCC1, AEN, PCNT, APC, GATA3, KCTD7, NKAPD1, CHTOP, RRS1,
C1orf174, NOTCH2NLA, STAM, KIAA0586, MAML1, PBX1, RBBP8, LCMT2, ZNF814, NUP62, TOPORS, BHLHE40, CHIC2, AMD1, COX10, HNRNPA1, GCC2, BRD2, RFX7, CBFA2T3, HHEX, MOAP1, ZNF586, INTS12, ZNF160,
POGZ, RANBP6, ZNF8, ZNF473, SECISBP2L, RBM12B, CDCA4, TBC1D12, ANKRA2, HSPA1B, HERC2P9, TPTE, CENPE, DBF4, JUN, RIOX2, SLC25A36, LOC101060181, ZNF263, H4C1, FIP1L1, CLN8, EP300, MIS18BP1, ZNF652,
TES, NBPF14, TMPO, RCL1, ACBD3, RBBP6, ARHGEF7, KRCC1, ANKRD17, RREB1, ZNF267, CDV3, MEF2A, ARF6, ASB6, RHOB, YRDC, UBXN7, CHD7, H4C2, H1-3, TANC2, PEX13, ZNF692, LRCH3,
FASTKD5, ZNF44, ZNF7, WDR43, UBE2B, PEX12, AURKA, FBXL5, RPL17, BTBD3, TRAM2, FJX1, MKKS, EXOSC9, CITED2, ENTPD1-AS1, SPATA2L, PCF11, PPP1R3D, CEP350, ING1, KBTBD4, MCM10, HERC2P2, TBK1,
MBD4, NFKBIA, RNF103, BAZ2B, SNORD19B, GNL3, CSNK1D, JRKL, SPIN2A, SRC, KAT7, FBXO28, FBXL12, FAM53C, RAB20, RIOK2, TOB2, ZBED5, MYB, AVPI1, SNORD45A, MLH3, RSBN1, NUFIP1, DNAJB1,
MAP4K3, KIF11, RARA, GDF15, CDYL, NBPF9, SPATA2, ABT1, ADO, ENSA, CCNT2, TMEM39A, H4C15, UGCG, LOC441155, PICALM, ZNF410, ANKRD46, TBPL1, RCOR1, DPF2, ANKHD1-EIF4EBP3, COA7, KRIT1, SNORD45B,
SERTAD3, JADE2, CEBPZ, ZNF623, MIR22, UBAP1, RMND1, CREBZF, TJP3, HILPDA, BRIX1, AMIGO2, OTUD4, BCL11B, MYC, KLF6, TRAF4, CLP1, EHD1, TRIO, LRIF1, DUSP4, MROH7-TTC4, RAPGEF6, TFAP2C,
STRN3, NAP1L2, KIF15, IGF1R, PEX14, PGAP1, PLK4, CDC42EP4, ELF2, ATF7IP, KLF5, SPECC1L, CROCCP2, WDR5B, SEL1L2, PARD6B, RBM25, APBB2, MEPCE, NCK1, GOLGA8O, ZFAND5, RFWD3, TSLIG2, ZIC1,
PCGF1, H4C3, FAM47E, ZNF248, YTHDF2, ZMIZ1, ZNF571, INTS6, ZKSCAN4, WWP1, INSIG1, TMEM186, BTG2, NPIPB4, SENP5, LRRC8B, NPIPB11, CTCF, NBPF7P, KDM3A, GUSBP9, NIPBL, ATAD2B, HSPA13, ZMYM1,
ZNF142, PNRC1, DKK1, CDC25A, CASD1, RLF, RGPD3, KBTBD2, DYRK1A, SACS, EIF2AK3, ALKBH1, CXCR4, AGAP1, ELF3, PTRH2, PAIP1, H4C6, ELF1, IER3, SERTAD2, PEX11B, OXSM, STK17A, NFYA,
FBXO5, PARP2, SIRT1, C2orf42, HDHD3, GPR37, MAPKAPK5-AS1, PPM1D, ZNF146, HMGXB4, FAM47E-STBD1, ZNF143, ALMS1, EGR3, MSL2, CCNE2, DNAJC6, MID1IP1, PRKRIP1, ID2, WSB1, TRIB1, STK17B, POLR3B, MSX2,
CYBC1, NDEL1, KDM6A, NRIP1, ZNF107, LOC100505991, MACIR, FOXK2, PALB2, PRIM1, PCIF1, EIF4ENIF1, PPAN, SOX13, ASPM, ATG14, SATB2, ACVR2A, NBPF11, BRD1, HECTD4, DUSP11, CDK17, CDK8, LEMD3,
AREG, ZBTB10, ZNF277, ZNF518A, OVOL2, RBM4, ZNF133, PLGLA, MRTFB, BICRAL, CLK4, PRR5-ARHGAP8, PIKFYVE, TENT5A, LOC100506403, SNORA21, MAMLD1, TSC22D1, UTP18, MTMR4, EXOG, ENPP4, IQCB1, MAX, ARHGEF3,
IER2, TMEM131L, ATF4, NFIC, TAF5, INAVA, METTL3, SNIP1, ARHGAP29, HOXC13, E2F5, TUT7, ZFP30, NBPF12, TRAF6, WDFY3, GRHL2, CDC73, EPHA4, PPWD1, ZNF217, TRIB3, SIK3, FEM1B, CRKL,
SYNJ1, RALGAPA1, ETAA1, TRIM32, HMG20A, STBD1, CNOT4, ATG101, DMTF1, DLGAP5, FAM193A, SUSD6, WDR37

Up in MCF7 cells (232):
ABHD4, ABO, ACTA2, ADA, AGBL5, AHNAK2, AK1, AKAP8L, ALDH1A3, ALDH3B1, ANKHD1, ANKHD1-EIF4EBP3, ANKRA2, ANP32A, ANXA1, APAF1, ARC, ARHGDIB, ARL4C, ASCC2, ATF3, ATF7IP2, ATXN7, BBC3, BBLN,
BBS1, BCL7A, BMP7, BRPF1, BTG2, CABYR, CCL23, CCN5, CCNL2, CCS, CD320, CD59, CDKN1A, CEBPA, CEL, CES2, COTL1, CPT2, CRYGC, CSAD, CSRNP2, CSRP2, CYFIP2, DCAF10, DHRS1,
DMP1, DPYSL4, EIF4EBP3, ENDOG, EPHA2, EPHX1, EPS8L2, EXOC7, FAS, FBXL18, FDXR, FGFR3, FHL1, FLJ42627, FOLR1, FOSL1, FSCN1, FXYD3, FZD5, GABBR2, GADD45A, GADD45G, GAL, GCH1, GDF15,
GINS4, GLS, GLS2, GPR87, GRIA3, GRM8, HIC2, HLA-E, HOXA5, HPX, IER5, IL17RB, INPP1, IP6K2, ISG15, ITPKC, JAG1, JAG2, JUP, KAT2B, KCTD13, KIF1C, KRT13, KRT17, LGALS8,
LIF, LIMK2, LMF1, LOC100996792, LOXL1, LYRM9, MAFB, MAP2K3, MARCHF2, MARCHF8, MCM4, MDM2, ME2, MED16, MGLL, MICALL1, MICB, MIR22, MIR22HG, MIR3190, MIR3191, MIR4800, MORC4, MOSPD1, MSMB,
MSX1, MXD4, NADSYN1, NFKBIE, NLRX1, NOTCH1, NPM3, NPTX1, NXF1, OAZ3, OGFRL1, OLFML3, ORAI3, P4HA2, PADI2, PAQR6, PDE4A, PDGFA, PDLIM7, PDX1, PEA15, PGF, PHF2, PHYH, PI4K2A,
PIDD1, PIGZ, PLEKHF1, PLGLA, PLGLB1, PLGLB2, PLK3, PLOD1, PMAIP1, PML, POLG, POLH, POLR2A, PPM1D, PRKAB1, PRKX, PRKY, PTGER3, RAB5C, RALGDS, RBM38, RCC1, RCN3, RETSAT, RGS16,
RNF19B, RPS6KA5, S100PBP, SAT1, SDC1, SERINC5, SERPINA3, SERPINB9, SESN1, SFN, SLC10A3, SLC30A1, SLC35D1, SLC5A3, SLC6A10P, SLC6A8, SOCS1, SOX9, SSX1, STK17A, STOM, STX12, STX5, SUSD6, SWAP70,
SYNM, SYT17, TAGLN, TAP1, TCTA, TENT5A, TEX14, THAP10, TIGAR, TIMP2, TMEM158, TNFRSF10B, TNFRSF10C, TP53I3, TPST2, TRO, TSPAN4, UNKL, WHRN, XPC, YKT6, YPEL5, ZC3HAV1, ZFTA, ZMAT3,
ZNF324, ZNF337, ZNF430, ZNF654, ZNF767P, ZNF79, ZXDC

Down in PC3 cells (380):
KIF11, IFT38, RAI14, PEX14, MTMR6, SPTLC2, F2RL1, GPR87, LPAR1, SHLD2, ENDOD1, ZMIZ1, TUT4, RAB11A, CDCA3, PHLDA1, CFLAR, C1GALT1C1, RNF220, MAP4K5, DAB2, PLAT, PRELID3B, DDX3X, TOP2A,
H2AX, SOX9, SERPINE1, HNRNPF, NR2F1, LDLR, IGF2BP3, SLK, KANK1, JMJD1C, NCOR2, TMEM131, NBEA, DIMT1, TMF1, BNIP1, SLC35F6, NAA40, C2CD2, FHOD3, SRSF6, KRT19, NRP1, MAP2K6, INPP5A,
INTS13, MKKS, MSH2, CTBP2, H1-3, PATZ1, ZNF365, RANBP9, GSE1, NMD3, PIK3CB, DOCK4, ZNF692, SNN, NONO, SON, RRM1, KIF23, ZNF559-ZNF177, FST, ATG5, COL5A2, CEP192, HK2, HAS2,
PPARG, RNF126, SLC1A1, NREP, RGS2, FZD8, H1-4, PAFAH1B1, SPRY2, TRMT13, HMMR, P2RY2, SMC3, PLEC, ZNF22, SACS, SPDEF, SPC25, TMEM223, PARD3, TCF7L2, RIT1, NPAS2, B3GALNT1, ROR1,
TUBGCP3, CMAS, SRSF10, CREB1, ASPM, ZNF177, PLXNA1, SPTSSA, DHX15, FOSL1, NEDD9, MEF2A, ATXN1, STK38L, HERPUD1, ADH5, GTF3C3, GLI3, BLM, UBE2B, CCNA2, C17orf75, NF1, HNRNPH3, NSMCE4A,
GCFC2, SYNCRIP, INHBB, CALU, TMA16, CAPN7, E2F5, TAF4, EMP1, WRN, ZDHHC17, TPD52, PPP3CA, ADNP, TMED2, NFYA, MTFR1, PLK1, JUN, VAMP3, RBMS1, NDC1, RDX, ANAPC10, DDX18,
CUTC, MED13L, CEP170, GMFB, TMEM41B, MIR1257, PRNP, SPRY1, WDR7, CEP290, CLDN4, BUB1B, REV1, KCNN4, ENO1, SLBP, LYRM2, TM4SF1, MAP4K3, MEF2C, MAD1L1, GOLPH3, TOR1AIP1, MTERF3, GDI2,
PMP22, ATF1, GPSM2, KLC1, PNMA1, NBN, RNF14, ELK3, TAB2, SH3GLB1, HPGD, HNRNPDL, MMADHC, VEZF1, LXN, CENPA, TAF1A, TMEM185B, TNS3, HOXB13, SLC25A12, TMEM135, UBA2, FAR2, DPYD,
PSD3, GRB10, TFCP2, PLPP3, GULP1, FZD6, UBA6, AMIGO2, PIGC, PRKAR1A, PLAU, JAG1, CENPE, UFL1, SYNJ2, TRMT11, ASAP2, CDH11, GRAMD2B, HIVEP2, TNFRSF12A, FPGT, COMMD8, CPEB1, BUB1,
DCTN4, NAP1L3, PTPN12, ITGA6, ZNF354A, CDH2, RALGAPA1, ARFGEF1, LRRC1, ITGA2, DNAJB6, LYSET, PARP2, H1-0, TGFBR2, ERBIN, LOC100505991, UBL4A, SREK1, YWHAZ, RSAD1, NET1, YTHDC2, TRIP6, KDM4B,
SYDE1, EXOC2, POGK, VPS72, BHLHE41, PTK2, SLC20A1, KLHL7, SLC19A1, VPS13C, NAA15, RIOX2, SPIN1, NT5C2, PUM2, CCNF, NRF1, STIP1, SEC23IP, UBE2J1, TCEAL1, SETD2, RTCA, ARHGAP29, SEC23A,
TNFRSF21, NEFL, FNTA, PNN, AGAP1, GTF2IRD1, CDC7, TGFB1I1, BCAR3, SMAD4, NUP98, SLC25A13, DCK, KAT5, TBL1X, TSEN2, SRR, DENND1B, RHOT1, ID1, RAB1A, LRP8, UBE2G1, TANC2, COG2,
SH3TC2, PRMT2, PDE8A, CAV2, UBR5, PCNX4, ZMYM1, GEMIN2, CD58, KIF14, ASAP1, HACL2, CDC27, NDC80, DDX17, PAIP1, TTK, SGMS1, SNX13, SRSF3, HMGA2, BCL2L1, FHL1, SPAG9, BORA,
H1-10, LARP7, VPS54, BAG3, SRSF1, CDCA4, ENPP4, SP100, STAG1, PEX3, YWHAH, APPL2, TSPYL5, EPB41L3, TM9SF1, PLEKHA5, SQLE, RASA1, TMEM230, PEX2, CDC73, MTCL1, PDLIM4, PALM2AKAP2, SIPA1L1,
STK17A, CCNB1, YWHAE, ERCC6L, PIBF1, RIN2, TRIO, WWTR1, LMNB1, MED7, CAMSAP2, CCN1, HARS2, PRKDC, KIF15, XPO7, STAU2, FGFBP1, PHC2, KIF16B, FAM168A, ZMYND8, BCL7A, TIPIN, RAP1GAP2,
SNUPN, POT1, STEAP1, CRLF3, ANO1

Up in PC3 cells (141):
- ABCB6 (ATP binding cassette subfamily B member 6 (LAN blood group))
- ABCC5 (ATP binding cassette subfamily C member 5)
- ADM (adrenomedullin)
- ANKHD1 (ankyrin repeat and KH domain containing 1)
- ANKHD1-EIF4EBP3 (ANKHD1-EIF4EBP3 readthrough)
- ANKRD13C-DT (ANKRD13C divergent transcript)
- ASB6 (ankyrin repeat and SOCS box containing 6)
- ASF1B (anti-silencing function 1B histone chaperone)
- ATF3 (activating transcription factor 3)
- ATF5 (activating transcription factor 5)
- ATG13 (autophagy related 13)
- AVPI1 (arginine vasopressin induced 1)
- BAMBI (BMP and activin membrane bound inhibitor)
- BDNF (brain derived neurotrophic factor)
- BRAP (BRCA1 associated protein)
- C2CD2L (C2CD2 like)
- CABYR (calcium binding tyrosine phosphorylation regulated)
- CCNE1 (cyclin E1)
- CD83 (CD83 molecule)
- CDKN1A (cyclin dependent kinase inhibitor 1A)
- CEBPD (CCAAT enhancer binding protein delta)
- CEP68 (centrosomal protein 68)
- CHCHD7 (coiled-coil-helix-coiled-coil-helix domain containing 7)
- CLU (clusterin)
- CNNM3 (cyclin and CBS domain divalent metal cation transport mediator 3)
- CSTF3 (cleavage stimulation factor subunit 3)
- CXCL2 (C-X-C motif chemokine ligand 2)
- CYLD (CYLD lysine 63 deubiquitinase)
- DBF4B (DBF4B-CDC7 kinase regulatory subunit)
- DKFZP586I1420 (uncharacterized protein DKFZp586I1420)
- DMWD (DM1 locus, WD repeat containing)
- DOHH (deoxyhypusine hydroxylase)
- EHD1 (EH domain containing 1)
- EIF4EBP3 (eukaryotic translation initiation factor 4E binding protein 3)
- EPHA4 (EPH receptor A4)
- EPHX1 (epoxide hydrolase 1)
- FAM120C (family with sequence similarity 120 member C)
- FAM193B (family with sequence similarity 193 member B)
- FAM53C (family with sequence similarity 53 member C)
- FBXL15 (F-box and leucine rich repeat protein 15)
- FBXL18 (F-box and leucine rich repeat protein 18)
- FLCN (folliculin)
- GABARAPL1 (GABA type A receptor associated protein like 1)
- GABARAPL3 (GABA type A receptor associated protein like 3 (pseudogene))
- GADD45B (growth arrest and DNA damage inducible beta)
- GCH1 (GTP cyclohydrolase 1)
- GLS (glutaminase)
- GTF2B (general transcription factor IIB)
- H2AC7 (H2A clustered histone 7)
- H3C1 (H3 clustered histone 1)
- H3C10 (H3 clustered histone 10)
- H3C11 (H3 clustered histone 11)
- H3C12 (H3 clustered histone 12)
- H3C2 (H3 clustered histone 2)
- H3C3 (H3 clustered histone 3)
- H3C4 (H3 clustered histone 4)
- H3C6 (H3 clustered histone 6)
- H3C7 (H3 clustered histone 7)
- H3C8 (H3 clustered histone 8)
- HDAC5 (histone deacetylase 5)
- HEXIM1 (HEXIM P-TEFb complex subunit 1)
- HLA-E (major histocompatibility complex, class I, E)
- HSPA2 (heat shock protein family A (Hsp70) member 2)
- ICAM1 (intercellular adhesion molecule 1)
- IRF3 (interferon regulatory factor 3)
- IRF7 (interferon regulatory factor 7)
- ITPKC (inositol-trisphosphate 3-kinase C)
- JUNB (JunB proto-oncogene, AP-1 transcription factor subunit)
- KCTD13 (potassium channel tetramerization domain containing 13)
- KLHDC10 (kelch domain containing 10)
- KLHL24 (kelch like family member 24)
- LIF (LIF interleukin 6 family cytokine)
- LOC100996792 (dual specificity mitogen-activated protein kinase kinase 3 pseudogene)
- LRCH3 (leucine rich repeats and calponin homology domain containing 3)
- MAP1S (microtubule associated protein 1S)
- MAP2K3 (mitogen-activated protein kinase kinase 3)
- MB (myoglobin)
- MEPCE (methylphosphate capping enzyme)
- MICB (MHC class I polypeptide-related sequence B)
- MMP13 (matrix metallopeptidase 13)
- MSX1 (msh homeobox 1)
- NCALD (neurocalcin delta)
- NFKBIA (NFKB inhibitor alpha)
- NFKBIE (NFKB inhibitor epsilon)
- NXF1 (nuclear RNA export factor 1)
- OGFOD1 (2-oxoglutarate and iron dependent oxygenase domain containing 1)
- OPTN (optineurin)
- PAQR6 (progestin and adipoQ receptor family member 6)
- PBXIP1 (PBX homeobox interacting protein 1)
- PCDH9 (protocadherin 9)
- PHKG2 (phosphorylase kinase catalytic subunit gamma 2)
- PKM (pyruvate kinase M1/2)
- POLR2A (RNA polymerase II subunit A)
- PPP2R1B (protein phosphatase 2 scaffold subunit Abeta)
- PRDM2 (PR/SET domain 2)
- PTX3 (pentraxin 3)
- RBBP6 (RB binding protein 6, ubiquitin ligase)
- RECQL5 (RecQ like helicase 5)
- RNASET2 (ribonuclease T2)
- RNF25 (ring finger protein 25)
- RPL10 (ribosomal protein L10)
- RPS11 (ribosomal protein S11)
- RRP8 (ribosomal RNA processing 8)
- S100PBP (S100P binding protein)
- SAT1 (spermidine/spermine N1-acetyltransferase 1)
- SBF1 (SET binding factor 1)
- SIX2 (SIX homeobox 2)
- SLC6A10P (solute carrier family 6 member 10, pseudogene)
- SLC6A8 (solute carrier family 6 member 8)
- SLX1A-SULT1A3 (SLX1A-SULT1A3 readthrough (NMD candidate))
- SLX1B-SULT1A4 (SLX1B-SULT1A4 readthrough (NMD candidate))
- SMOX (spermine oxidase)
- SNORA70 (small nucleolar RNA, H/ACA box 70)
- SNX27 (sorting nexin 27)
- SPAG4 (sperm associated antigen 4)
- SPDYE2 (speedy/RINGO cell cycle regulator family member E2)
- STAG3L1 (STAG3 cohesin complex component like 1 (pseudogene))
- SULT1A1 (sulfotransferase family 1A member 1)
- SULT1A3 (sulfotransferase family 1A member 3)
- SULT1A4 (sulfotransferase family 1A member 4)
- TENT5A (terminal nucleotidyltransferase 5A)
- TEX14 (testis expressed 14, intercellular bridge forming factor)
- TGIF2 (TGFB induced factor homeobox 2)
- TNFAIP3 (TNF alpha induced protein 3)
- TOP3A (DNA topoisomerase III alpha)
- TRAFD1 (TRAF-type zinc finger domain containing 1)
- TSGA10 (testis specific 10)
- TSPYL2 (TSPY like 2)
- TST (thiosulfate sulfurtransferase)
- TUBA4A (tubulin alpha 4a)
- TUFT1 (tuftelin 1)
- ULBP2 (UL16 binding protein 2)
- USP11 (ubiquitin specific peptidase 11)
- USP36 (ubiquitin specific peptidase 36)
- YPEL5 (yippee like 5)
- ZBTB17 (zinc finger and BTB domain containing 17)
- ZC3HAV1 (zinc finger CCCH-type containing, antiviral 1)
- ZKSCAN1 (zinc finger with KRAB and SCAN domains 1)
- ZNF211 (zinc finger protein 211)
- ZNF324 (zinc finger protein 324)
- ZNF419 (zinc finger protein 419)
